CPC015 MCF7 6H-pyrimethamine-10.0
Homo sapiens, Enrichr library LINCS L1000 Chem Pert

Set type: genes differentially expressed after treatment with a drug or compound
Resource: https://clue.io/

Up-regulated or higher (7):
AGL, ATXN2L, ERVMER34-1, GAPDH, IGHM, ITGB5, UBR5

Down-regulated or lower (11):
ASAP3 BID CDK10 DHX29 ECEL1 IL12A IMPG1 MAP2K2 MEIS3P1 MTMR7 TNFRSF4
